# CPC007 VCAP 6H-gw 9508-10.0

Organism: Homo sapiens
Source: Enrichr library LINCS L1000 Chem Pert
Set type: genes differentially expressed after treatment with a drug or compound
Resource: https://clue.io/

Up-regulated or higher (22):
NPAS2 ZNF148 AFF1 LHX1 ARHGAP19 BNIP3 PPFIBP2 ARHGAP33 KCNK5 GABPB1 REEP4 PGAM1 CACNA1I NPHS1 PTPN21 PPIA PPWD1 KLHL9 CAD WFDC8 SLC27A3 NENF

Down-regulated or lower (6):
- RSU1 (Ras suppressor protein 1)
- MIF (macrophage migration inhibitory factor)
- CASKIN2 (CASK interacting protein 2)
- ABHD6 (abhydrolase domain containing 6, acylglycerol lipase)
- BABAM2 (BRISC and BRCA1 A complex member 2)
- BTRC (beta-transducin repeat containing E3 ubiquitin protein ligase)
